# GSK-126

Organism: Homo sapiens
Source: Enrichr library LINCS L1000 Chem Pert Consensus Sigs
Set type: genes differentially expressed after treatment with a drug or compound
Resource: https://maayanlab.cloud/sigcom-lincs/#/Download

Up-regulated or higher (243):
ACAT2, ADA, ADAMDEC1, ADGRE5, AGO3, AGR2, AHNAK2, ALDH1A1, ALDH1A2, ALDH5A1, ANP32E, ANPEP, AOX1, AREG, ARHGDIB, ARMCX6, ASRGL1, ASS1, ATP1B3, BAD, BASP1, BAX, BHLHE41, BID, BTG2,
CA8, CALD1, CALML4, CASK, CASP10, CCDC92, CD164, CD200, CD2AP, CD37, CD48, CD52, CD69, CDC20, CDH1, CDH17, CEBPZ, CHAC1, CHPT1, CLDN1, CLEC2B, COBLL1, COL1A1, COL1A2, COL6A3,
CORO1A, CPVL, CRABP1, CSAD, CXCL3, CYBRD1, CYCS, CYP26B1, CYP3A5, CYP4F3, DAPK1, DCUN1D4, DDHD2, DKK1, DMD, DNAJA3, DNTT, DYNLT3, ECI2, ECM2, EDN3, ELAVL2, ELP1, ENPP1, EPB41L4B,
EPCAM, EPHA3, ERLIN2, ESR1, ESRP1, EYA2, F2RL1, FAIM, FBLN5, FBN1, FCGBP, FNBP1, FOS, FXYD3, GADD45B, GALNT3, GALNT6, GAPDH, GCNT1, GLIPR1, GNA11, GNAI1, GNPTAB, GPER1, GPM6B,
GREB1, GUCY1A1, HEBP2, HIRA, HOXA10, HPGD, HS3ST1, HSD17B6, HSPA12A, HSPA2, HTATIP2, ICAM3, ICMT, IKZF1, IL1RN, IL2RG, IL33R, IQGAP2, ITGA5, ITGB4, KDELR3, KLF5, LGR4, LOX, LOXL1,
LPAR1, LRRC41, LUM, MACF1, MAMLD1, MAOB, ME2, MEP1A, MFAP5, MKNK1, MLPH, MMP7, MOK, MPZL2, MT1F, MT1M, MXRA5, MXRA7, MYB, MYO1D, MYO5C, MYRIP, NCKAP1L, NCOA1, NEFM,
NID2, NLRP2, NMU, NPR3, NR5A2, NT5E, OGN, OLFM4, OLFML2A, P2RY14, P4HA2, PADI2, PCP4, PDE1A, PDLIM4, PELI2, PERP, PIK3C2B, PLA2G2A, PLAAT3, PLAC8, PLAGL1, PLAU, PLEKHM1, PLOD2,
PLPBP, PLSCR4, PLXNC1, PNMA8A, PPL, PRKCD, PRKCQ, PROM1, PRPF4, PRPSAP1, PTGER4, PUF60, RAB11FIP1, RAB15, RAC2, RALGPS1, RBPMS, RNF128, RNF167, RPS4Y1, RRAS2, RRS1, RSRP1, SAMSN1, SATB1,
SCGB1D2, SCGB2A1, SELE, SERPINB9, SI, SLAMF1, SLC12A8, SLC1A1, SLC22A5, SLC26A2, SNAI2, SOD2, SORD, SORL1, SPIN1, SPINK2, ST6GALNAC2, STARD13, STEAP1, STMN2, SULT1A1, TACC1, TACSTD2, TBC1D9B, TFAP2C,
TFF1, TFF3, TIMM9, TM4SF1, TNFSF4, TPD52L1, TRAF4, TRAPPC3, TSC22D3, TSPAN8, UBR7, UQCRH, VNN1, WNT5B, ZNF185, ZNF395, ZNF586, ZNF589

Down-regulated or lower (246):
NES, ABCA3, DEFB4A, VCAM1, PGGHG, CTSF, JAG1, ARID5B, A2M, CCNA1, YIPF6, FLRT3, BSG, IDI1, BAHCC1, PGRMC2, DCAF16, NOTCH1, XAF1, UBE3C, SYT1, PTGER3, CDKN2A, WLS, PALLD,
KLF9, CAPRIN2, CTNNAL1, S100A2, MAP4K4, VWF, NR2F6, SPINK1, GADD45A, ASGR2, CYB5R2, RIN2, ISG20, ZBTB16, LGMN, RPS27L, PFKFB3, QSOX1, OLIG2, IL7R, CSRP2, PMM2, TBX2, SLC16A6, GRIK2,
PPP1R3C, DSG2, CCL5, IFI6, INSM1, SPAG7, RBPJ, EMX2, SCUBE2, GNAS, PLA2G4C, KIF5B, S100A7, ENO1, ZMAT3, BEX1, CD7, PIEZO2, NDRG2, TPI1, PLSCR3, FGG, COQ8A, ADRB2, TES,
IFITM2, QDPR, NUAK1, STC1, MICAL2, RTN1, TGFBI, CTSE, LAMP3, SFTPD, BCAM, STK10, DHRS2, ID3, RAI14, FOXJ3, ARID4B, LTBP3, EHD4, CDC25B, ARHGAP12, SLC1A4, CD1B, PABPC3, SALL2,
EMC2, EIF4G1, CES1, P4HA1, CD40, ID1, BMP2, SNRPG, TBC1D9, KRT14, MYCN, ADAM9, TXNDC9, HEY1, MYLK, IGHMBP2, ACTG2, SCD, SLC25A4, ITGB1, STOM, HSPD1, IGF1R, PLCB1, TNFRSF10B,
TLR4, CEMIP, E2F2, PRDX2, MAL, DMAC2L, NETO2, SQSTM1, SORBS3, SPTSSA, ELN, IFI35, ENO3, FAM107A, CDC42EP4, MAGEA11, PTPRK, FYN, TSC22D1, MLF1, NOTCH3, BST2, SPCS3, TRIB2, CIRBP,
FADS1, KIAA0753, ALDOA, MMP1, LAMP5, BNIP3, CYB5A, RAB31, TOX3, PARP2, ERBB2, IFITM3, ATN1, ACTA2, LBP, PFKM, PSME2, ACKR1, ACSL1, ANGPTL4, CIT, MEIS1, FZD2, SOWAHC, DDIT4,
CYTL1, ADGRF5, SLC39A6, NFIL3, RHCG, PCLO, LAP3, EXT1, MBNL2, HMOX1, EPB42, RASIP1, SCRN1, NKG7, NREP, EXOSC4, SLC6A14, BNIP3L, SOX9, SH3BGRL, FAR2, SPRY1, DIPK1A, ADIPOQ, EIF4E2,
SMOX, CHP1, PSMB9, CD1E, SPRED2, IPO13, ATP1A2, SEMA3F, BPIFA1, TCF4, APOLD1, TM7SF2, APOD, ITGAV, MSL1, KLHL9, AGT, SYNM, NCALD, HYAL1, TSPAN3, OBSL1, CENPU, CCL20, FABP4,
LMO3, BZW2, MAPKAPK3, PGC, RAB11FIP2, KLF11, POSTN, BTG1, SINHCAF, CTSC, AKAP8L, RAPGEF2, HSPA4L, TCFL5, CDH6, TRIM2, YME1L1, LIMCH1, VGLL4, BTG3, DNAJB6
